Set: CRCGN017_MCF10A.TP53.M_24H:H11
Species: Homo sapiens
Database: Harmonizome dataset Carcinogenome Chemical Perturbation Carcinogenicity Signatures
Description: tetracycline 33.82 um perturbation at 24 h in MCF10A.TP53.M (Carcinogenome)
Set type: small molecule perturbation
Association: gene-small molecule perturbation associations by differential expression of gene following small molecule perturbation
Measurement: gene expression by L1000 assay

Increased expression (74):
- PCK2 (phosphoenolpyruvate carboxykinase 2, mitochondrial)
- MTHFD2 (methylenetetrahydrofolate dehydrogenase (NADP+ dependent) 2, methenyltetrahydrofolate cyclohydrolase)
- PYCR1 (pyrroline-5-carboxylate reductase 1)
- TRIB3 (tribbles pseudokinase 3)
- CHAC1 (ChaC glutathione specific gamma-glutamylcyclotransferase 1)
- AARS1 (alanyl-tRNA synthetase 1)
- ASNS (asparagine synthetase (glutamine-hydrolyzing))
- PSAT1 (phosphoserine aminotransferase 1)
- PHGDH (phosphoglycerate dehydrogenase)
- GARS1 (glycyl-tRNA synthetase 1)
- SLC1A4 (solute carrier family 1 member 4)
- ATF4 (activating transcription factor 4)
- SHMT2 (serine hydroxymethyltransferase 2)
- XPOT (exportin for tRNA)
- EIF4EBP1 (eukaryotic translation initiation factor 4E binding protein 1)
- GLRX (glutaredoxin)
- KLHL21 (kelch like family member 21)
- SLC3A2 (solute carrier family 3 member 2)
- SLC1A5 (solute carrier family 1 member 5)
- FYN (FYN proto-oncogene, Src family tyrosine kinase)
- EPRS1 (glutamyl-prolyl-tRNA synthetase 1)
- SLC7A11 (solute carrier family 7 member 11)
- LOC128125814 (uncharacterized LOC128125814)
- TXNRD1 (thioredoxin reductase 1)
- HAX1 (HCLS1 associated protein X-1)
- VSIG2 (V-set and immunoglobulin domain containing 2)
- MARS1 (methionyl-tRNA synthetase 1)
- CARS1 (cysteinyl-tRNA synthetase 1)
- TARS1 (threonyl-tRNA synthetase 1)
- IARS1 (isoleucyl-tRNA synthetase 1)
- NUCB2 (nucleobindin 2)
- AGR2 (anterior gradient 2, protein disulphide isomerase family member)
- GFPT1 (glutamine--fructose-6-phosphate transaminase 1)
- CXCR4 (C-X-C motif chemokine receptor 4)
- IFRD1 (interferon related developmental regulator 1)
- ZCCHC8 (zinc finger CCHC-type containing 8)
- SARS1 (seryl-tRNA synthetase 1)
- GRB10 (growth factor receptor bound protein 10)
- CEBPG (CCAAT enhancer binding protein gamma)
- EGR1 (early growth response 1)
- CTSL (cathepsin L)
- HERPUD1 (homocysteine inducible ER protein with ubiquitin like domain 1)
- YARS1 (tyrosyl-tRNA synthetase 1)
- EGR3 (early growth response 3)
- RBKS (ribokinase)
- IBTK (inhibitor of Bruton tyrosine kinase)
- WARS1 (tryptophanyl-tRNA synthetase 1)
- CHIC2 (cysteine rich hydrophobic domain 2)
- RBP4 (retinol binding protein 4)
- AGL (amylo-alpha-1,6-glucosidase and 4-alpha-glucanotransferase)
- NARS1 (asparaginyl-tRNA synthetase 1)
- TES (testin LIM domain protein)
- DECR1 (2,4-dienoyl-CoA reductase 1)
- HMOX1 (heme oxygenase 1)
- SMIM40 (small integral membrane protein 40)
- NLRP4 (NLR family pyrin domain containing 4)
- YIF1A (Yip1 interacting factor homolog A, membrane trafficking protein)
- CNIH1 (cornichon family member 1)
- LYPLA1-TCEA1 (LYPLA1-TCEA1 readthrough)
- DDIT4 (DNA damage inducible transcript 4)
- ECH1 (enoyl-CoA hydratase 1)
- CHMP4B (charged multivesicular body protein 4B)
- CCDC85B (coiled-coil domain containing 85B)
- MRPS16 (mitochondrial ribosomal protein S16)
- PMAIP1 (phorbol-12-myristate-13-acetate-induced protein 1)
- SLC43A1 (solute carrier family 43 member 1)
- SLC25A13 (solute carrier family 25 member 13)
- MID1IP1 (MID1 interacting protein 1)
- P3H1 (prolyl 3-hydroxylase 1)
- POLD4 (DNA polymerase delta 4, accessory subunit)
- GOLT1A (golgi transport 1A)
- CCNA1 (cyclin A1)
- SLC31A1 (solute carrier family 31 member 1)
- PIGP (phosphatidylinositol glycan anchor biosynthesis class P)

Decreased expression (84):
- BAG3 (BAG cochaperone 3)
- HSPB1 (heat shock protein family B (small) member 1)
- HMGCS1 (3-hydroxy-3-methylglutaryl-CoA synthase 1)
- S100A4 (S100 calcium binding protein A4)
- ANXA2 (annexin A2)
- GRWD1 (glutamate rich WD repeat containing 1)
- ITFG1 (integrin alpha FG-GAP repeat containing 1)
- TRAPPC3 (trafficking protein particle complex subunit 3)
- MSMO1 (methylsterol monooxygenase 1)
- PRR15L (proline rich 15 like)
- INSIG1 (insulin induced gene 1)
- ANKRD10 (ankyrin repeat domain 10)
- C2CD5 (C2 calcium dependent domain containing 5)
- STMN1 (stathmin 1)
- OXA1L (OXA1L mitochondrial inner membrane insertase)
- HMGCR (3-hydroxy-3-methylglutaryl-CoA reductase)
- NSDHL (NAD(P) dependent 3-beta-hydroxysteroid dehydrogenase NSDHL)
- ALDOC (aldolase, fructose-bisphosphate C)
- HOXA4 (homeobox A4)
- NDUFS3 (NADH:ubiquinone oxidoreductase core subunit S3)
- TCEA2 (transcription elongation factor A2)
- HOXA5 (homeobox A5)
- SH3D19 (SH3 domain containing 19)
- SNCG (synuclein gamma)
- SLC34A2 (solute carrier family 34 member 2)
- SQOR (sulfide quinone oxidoreductase)
- SYTL3 (synaptotagmin like 3)
- PYDC1 (pyrin domain containing 1)
- SLC2A6 (solute carrier family 2 member 6)
- ELOVL6 (ELOVL fatty acid elongase 6)
- ZNF557 (zinc finger protein 557)
- CIAPIN1 (cytokine induced apoptosis inhibitor 1)
- TICAM1 (TIR domain containing adaptor molecule 1)
- RRAGB (Ras related GTP binding B)
- SMNDC1 (survival motor neuron domain containing 1)
- ARFIP2 (ARF interacting protein 2)
- RGS2 (regulator of G protein signaling 2)
- CLN3 (CLN3 lysosomal/endosomal transmembrane protein, battenin)
- ELAC2 (elaC ribonuclease Z 2)
- USB1 (U6 snRNA biogenesis phosphodiesterase 1)
- STAP2 (signal transducing adaptor family member 2)
- XRCC6 (X-ray repair cross complementing 6)
- ZFP91 (ZFP91 zinc finger protein, atypical E3 ubiquitin ligase)
- RIT2 (Ras like without CAAX 2)
- STEAP4 (STEAP4 metalloreductase)
- SFTPD (surfactant protein D)
- EPB41L5 (erythrocyte membrane protein band 4.1 like 5)
- EGLN1 (egl-9 family hypoxia inducible factor 1)
- MAB21L1 (mab-21 like 1)
- CAPN1 (calpain 1)
- SPINK5 (serine peptidase inhibitor Kazal type 5)
- SERF1A (small EDRK-rich factor 1A)
- MED31 (mediator complex subunit 31)
- CACNA2D2 (calcium voltage-gated channel auxiliary subunit alpha2delta 2)
- DHCR24 (24-dehydrocholesterol reductase)
- LOC100652777 (group 10 secretory phospholipase A2)
- IAPP (islet amyloid polypeptide)
- PEX26 (peroxisomal biogenesis factor 26)
- UQCR10 (ubiquinol-cytochrome c reductase, complex III subunit X)
- CLCN2 (chloride voltage-gated channel 2)
- GPR39 (G protein-coupled receptor 39)
- GINS3 (GINS complex subunit 3)
- LRIG2 (leucine rich repeats and immunoglobulin like domains 2)
- MVP (major vault protein)
- GRIA4 (glutamate ionotropic receptor AMPA type subunit 4)
- RASSF8 (Ras association domain family member 8)
- UBE2W (ubiquitin conjugating enzyme E2 W)
- KRT14 (keratin 14)
- DDX6 (DEAD-box helicase 6)
- SRSF2 (serine and arginine rich splicing factor 2)
- SULT4A1 (sulfotransferase family 4A member 1)
- CLEC16A (C-type lectin domain containing 16A)
- HTR1E (5-hydroxytryptamine receptor 1E)
- OXSR1 (oxidative stress responsive kinase 1)
- ATF5 (activating transcription factor 5)
- TDRD12 (tudor domain containing 12)
- BMP2 (bone morphogenetic protein 2)
- PCDHGA9 (protocadherin gamma subfamily A, 9)
- KRT15 (keratin 15)
- MRPL44 (mitochondrial ribosomal protein L44)
- ADRB2 (adrenoceptor beta 2)
- OR5I1 (olfactory receptor family 5 subfamily I member 1)
- VGLL3 (vestigial like family member 3)
- CYP4B1 (cytochrome P450 family 4 subfamily B member 1)
